Oxfendazole
Homo sapiens, Enrichr library LINCS L1000 Chem Pert Consensus Sigs

Set type: genes differentially expressed after treatment with a drug or compound
Resource: https://maayanlab.cloud/sigcom-lincs/#/Download

Up-regulated or higher (246):
ABL1, ACTN1, ACTN4, ADAM9, ADARB1, AGRN, ALDH1A3, AMIGO2, ANGPTL2, ANXA6, APOBEC3B, ARMC9, ARMCX1, ATP10B, ATP13A3, ATP2A3, ATP5F1D, AXL, AZGP1, BAHCC1, BCHE, BEX1, BOP1, BTBD2, CALML5,
CALR, CASD1, CASP10, CCN2, CCNE2, CD44, CDC20, CDH3, CDK9, CEACAM5, CEMIP, CENPB, CHST1, CLEC11A, CLIP2, CNN3, CNOT3, COMP, CRISP3, CSGALNACT1, CST6, CST7, CTNND1, CTPS1, CXCL1,
CXCL12, CYTIP, CYTL1, DBN1, DCT, DDAH1, DEGS1, DGKZ, DLC1, DLD, DNAJC12, DUOX2, E2F2, ECM1, EIF5A, EREG, F12, FADS2, FASN, FBXL6, FBXO28, FGB, FLG, FLNA, FPGS,
FUS, G3BP1, GALNT10, GALNT7, GLS, GNG11, GNG12, GPSM2, GREM1, GRINA, HACD1, HAS2, HGS, HLA-B, HLA-C, HLA-DQA1, HMG20B, HOXC10, IFITM3, IGLL1, IKBKE, IL11, IL24, IL2RG, IL7R,
INAVA, INHBA, INSM1, ITGA4, JCHAIN, JMJD6, KCNS3, KIF20A, KLHDC3, KMO, LAMA4, LAMB1, LCN2, LEFTY1, LEPROTL1, LGALS3BP, LMNB2, LRRC15, LSM5, LSM7, LSP1, MEIS2, MEX3D, MLPH, MMP3,
MMP8, MRPL2, MTA1, MYB, MYH9, MYO6, NAPA, NAV2, NCBP1, NETO2, NID1, NID2, NMU, NPEPL1, NRIP3, NRP1, NT5E, NVL, OPN3, PBX3, PDE10A, PDE9A, PDGFC, PDLIM7, PDZK1IP1,
PDZRN3, PFKL, PGGHG, PHLDA2, PIEZO1, PILRB, PIP, PLAC8, PLK1, PLOD2, PLPP2, PLXDC1, POLR2I, PPP1R14B, PPP1R1A, PRG2, PRKAR2B, PROM1, PRR7, PRRC2A, PRUNE2, PSMB8, PSRC1, PTBP1, PTP4A3,
PTPA, PTPRE, PTPRK, PYCARD, REEP1, REG1B, REPIN1, RGS4, RHOBTB3, RIPK4, RNF144A, RRS1, RUBCNL, S100A7, S100A8, SAMSN1, SCG5, SCGB2A2, SERPINB2, SFRP1, SLC38A10, SLC39A8, SLC43A3, SLC52A2, SLC5A6,
SMAD7, SMTN, SOCS6, SOX11, SPAG1, SPTSSA, SRD5A1, SRM, SSH1, STEAP3, STK10, STK38, SUPV3L1, SV2A, TARP, TCL1A, TES, TEX10, TFAP2A, TGFB1, TGFB1I1, TGFBI, THBS1, TLN1, TMC5,
TMEM123, TMEM158, TMEM45A, TNC, TOX3, TRIM14, TRIP6, TSPAN12, TSPAN15, TTC39A, UBE2S, UGDH, VPS37B, VTCN1, WASHC4, WDR26, WIPF1, ZCCHC14, ZNF146, ZNF580, ZYX

Down-regulated or lower (247):
FOLR1, MAP2K6, ENPP2, CAVIN2, FAM107A, ACTA2, HEY1, NUSAP1, DUSP6, LARP6, S100A10, MECOM, PRPF4, FAM171A1, MT1M, GRIA2, ABCC5, KLF6, KLK6, SERPINF1, CA2, STOM, MFAP4, TPD52L1, PEX2,
MRPL48, LAMA3, P4HA2, SCGB1D2, CHEK2, CST3, SLC31A2, ADAP1, TMEM176A, SERPING1, TNNT1, LMBRD1, GLUL, FOSB, CHI3L1, DRC9, ANXA2, SNCA, IL1R1, AFTPH, AHR, SERPINA3, AKR1C3, KRT6A, FOXC1,
SGCB, IFI27, SPP1, MT1G, MT1HL1, CYP4B1, RPP38, EIF1, GLUD2, GPX3, GOLT1B, SPON1, TNFSF10, F2RL1, MAFB, SPR, ACKR1, ST6GALNAC2, ALDH1A1, DAXX, CALB1, KRT17, PCK1, CD40, IGFBP2,
JAK2, HBB, MAP1LC3B, PNOC, SERPINA1, TMBIM1, GSTP1, IL17RB, IRF6, EMCN, PPARG, HOPX, MAOB, CETN2, KRT6B, IKZF1, SAT1, AKR1C2, AHNAK, ABLIM1, TMT1A, MT1F, TUBB2A, ARHGEF3, RPL14,
SULT1C2, SELENOP, CALCOCO2, TNFAIP2, FABP5, CFH, SLC1A3, TCTN2, LMO2, MEIS1, RGS2, C3, GPR37, BBOX1, ASRGL1, ANG, S100P, SGK1, DSG3, CXCR5, FKBP5, SPARCL1, GPC3, MT1E, CYCS,
NR1H3, SST, APOL2, ADAM28, DYNLRB1, GABARAPL2, GPX2, ABHD4, PIK3C2B, BTG3, BCL6, OPHN1, GLRX, IFNGR1, ABCC4, SCGB1A1, GJA1, CHN1, ATP6V1D, WFDC2, SERPINB5, CYB5A, VCAM1, CCNB1, SEMA6A,
CLU, CASP7, NUPR1, HIGD1A, ALCAM, HERPUD1, IMPA2, OSER1, CLIC5, AQP4, EDN3, TMEM100, SOX17, TRIM29, UPK1B, UFD1, ITGB1BP1, BAD, CGRRF1, RAB11FIP1, FXR1, MYLK, ATP6V1C1, MSLN, MAP7,
ISG20, PLPP1, UCHL1, ERGIC3, AQP1, NNMT, MME, BAMBI, FGFR2, CALHM2, PFDN5, ANOS1, MT1H, HMGCS2, HSPA8, ADIRF, SIK1, PRDX6, FKBP1B, HAT1, STC2, PIR, SPATS2L, ADAMTS1, CDK2AP2,
CSTA, PTGDS, PSAP, FOXG1, CXCL10, RPS4Y1, ANGPT1, SLC17A3, MRPS16, SCGB2A1, NFKBIA, CCL19, CCK, CDC42, KLF4, RGCC, CDH5, TSC22D3, CKS2, DMAC2L, TENT5A, RNASE1, SEL1L3, ATF4, CTSH,
COX7A2L, IL15, AKR1C1, COQ8A, DDIT4, PSMB4, SCRG1, CLDN10, CFD, ATF3, HSPB8, WIPI1, DEPP1, FGFR3, UBE2B, YPEL5, DOK5, TMEM176B, CXCL14, CYBRD1, NEBL, CYB5R1
